Gene set: sulfabenzamide-6634
Species: Homo sapiens
Database: Harmonizome dataset CMAP Signatures of Differentially Expressed Genes for Small Molecules
Set type: small molecule perturbation
Association: gene-small molecule associations by differential expression of gene following small molecule perturbation
Measurement: gene expression by microarray

Increased expression (98):
- KCNS1 (potassium voltage-gated channel modifier subfamily S member 1)
- MMP3 (matrix metallopeptidase 3)
- EFCAB11 (EF-hand calcium binding domain 11)
- ACVR1B (activin A receptor type 1B)
- GDPD3 (glycerophosphodiester phosphodiesterase domain containing 3)
- GZMK (granzyme K)
- ADCK2 (aarF domain containing kinase 2)
- POU1F1 (POU class 1 homeobox 1)
- MMP16 (matrix metallopeptidase 16)
- MED16 (mediator complex subunit 16)
- TMT1A (thiol methyltransferase 1A)
- ART1 (ADP-ribosyltransferase 1)
- CD200 (CD200 molecule)
- CLPS (colipase)
- CEP250 (centrosomal protein 250)
- TRIO (trio Rho guanine nucleotide exchange factor)
- TRIM29 (tripartite motif containing 29)
- RNF43 (ring finger protein 43)
- PCDHB17P (protocadherin beta 17 pseudogene)
- C2CD2L (C2CD2 like)
- CGA (glycoprotein hormones, alpha polypeptide)
- MC2R (melanocortin 2 receptor)
- HERC3 (HECT and RLD domain containing E3 ubiquitin protein ligase 3)
- INTS15 (integrator complex subunit 15)
- FGFR1 (fibroblast growth factor receptor 1)
- TPM1 (tropomyosin 1)
- CDKAL1 (CDKAL1 threonylcarbamoyladenosine tRNA methylthiotransferase)
- MEGF6 (multiple EGF like domains 6)
- LINC00652 (long independently transcribed non-coding RNA 652)
- ARL3 (ARF like GTPase 3)
- ID4 (inhibitor of DNA binding 4)
- GAL3ST4 (galactose-3-O-sulfotransferase 4)
- ALDH6A1 (aldehyde dehydrogenase 6 family member A1)
- XRCC6 (X-ray repair cross complementing 6)
- SNCA (synuclein alpha)
- PRY (PTPN13 like Y-linked)
- PPIL2 (peptidylprolyl isomerase like 2)
- CORO1A (coronin 1A)
- NTRK2 (neurotrophic receptor tyrosine kinase 2)
- PPP1R1A (protein phosphatase 1 regulatory inhibitor subunit 1A)
- KDM6B (lysine demethylase 6B)
- CORO7 (coronin 7)
- CTAG2 (cancer/testis antigen 2)
- MINDY1 (MINDY lysine 48 deubiquitinase 1)
- EXOSC1 (exosome component 1)
- GNL3LP1 (G protein nucleolar 3 like pseudogene 1)
- FOXG1 (forkhead box G1)
- PSD4 (pleckstrin and Sec7 domain containing 4)
- UAP1L1 (UDP-N-acetylglucosamine pyrophosphorylase 1 like 1)
- SEZ6L (seizure related 6 homolog like)
- ESR1 (estrogen receptor 1)
- ENTPD4 (ectonucleoside triphosphate diphosphohydrolase 4)
- COBL (cordon-bleu WH2 repeat protein)
- ASAP3 (ArfGAP with SH3 domain, ankyrin repeat and PH domain 3)
- LY6G6C (lymphocyte antigen 6 family member G6C)
- ZNF391 (zinc finger protein 391)
- CFAP70 (cilia and flagella associated protein 70)
- DVL3 (dishevelled segment polarity protein 3)
- ITPK1 (inositol-tetrakisphosphate 1-kinase)
- SLC45A2 (solute carrier family 45 member 2)
- SORBS2 (sorbin and SH3 domain containing 2)
- NCF4 (neutrophil cytosolic factor 4)
- OGDHL (oxoglutarate dehydrogenase L)
- PRKCA (protein kinase C alpha)
- ZSCAN2 (zinc finger and SCAN domain containing 2)
- HCFC1 (host cell factor C1)
- CD209 (CD209 molecule)
- RUNDC3A (RUN domain containing 3A)
- FGF1 (fibroblast growth factor 1)
- MGC2889 (uncharacterized protein MGC2889)
- DCC (DCC netrin 1 receptor)
- CD8B (CD8 subunit beta)
- RBM12B-AS1 (RBM12B antisense RNA 1)
- GTPBP1 (GTP binding protein 1)
- AAGAB (alpha and gamma adaptin binding protein)
- LPCAT3 (lysophosphatidylcholine acyltransferase 3)
- CYP2E1 (cytochrome P450 family 2 subfamily E member 1)
- DDO (D-aspartate oxidase)
- ALDOB (aldolase, fructose-bisphosphate B)
- MLLT3 (MLLT3 super elongation complex subunit)
- SLC5A1 (solute carrier family 5 member 1)
- MOBP (myelin associated oligodendrocyte basic protein)
- TFDP3 (transcription factor Dp family member 3)
- SNTB2 (syntrophin beta 2)
- KIR2DL1 (killer cell immunoglobulin like receptor, two Ig domains and long cytoplasmic tail 1)
- DNAAF1 (dynein axonemal assembly factor 1)
- CLCN6 (Cl-/H+ antiporter 6)
- SSX1 (SSX family member 1)
- HOXD10 (homeobox D10)
- PROX1 (prospero homeobox 1)
- ZSCAN18 (zinc finger and SCAN domain containing 18)
- HIPK3 (homeodomain interacting protein kinase 3)
- FRMPD1 (FERM and PDZ domain containing 1)
- CXXC4 (CXXC finger protein 4)
- A1CF (APOBEC1 complementation factor)
- DLX4 (distal-less homeobox 4)
- MBD2 (methyl-CpG binding domain protein 2)
- MEOX2 (mesenchyme homeobox 2)

Decreased expression (97):
TRPC5, DEF6, FPGS, ETNK2, IL15RA, FBXO40, ZNF141, MXD3, USP18, HDAC11, TFAP4, STK16, ZNF510, PDE6B, ZNF350, SLC3A1, CRYBA2, RNF2, GABRR2, APBB3, CEP131, CNTLN, RHOBTB2, B4GALT2, B4GALNT1,
ZNF571, TUBA3C, DEAF1, CYB5R4, MYOZ3, HROB, TAB1, CATSPERZ, ODF2, ANKRD40, DCLRE1A, BTF3P12, REM1, FARP2, CEP112, REPS2, SNHG20, MDFI, CNTNAP1, IGFLR1, ENTPD7, GTF3C5, COL9A2, YJU2, HDAC5,
TRDMT1, KRT8P12, SAYSD1, SLC9A2, GPNMB, HINFP, RNF126P1, SEMA4D, CYBRD1, ALDH2, ERCC4, CST1, FLJ21369, ARHGEF26, NUP62CL, FBXO2, ZNF268, GUCY1B2, PRICKLE3, DBNDD1, SMR3A, PLEKHB1, HAMP, CFHR2, CCDC9,
UNC93B1, SPTBN2, SOX12, VNN1, H2AC15, DLK2, ST3GAL5, SLC16A6, NEAT1, KLC2, THBS3, ZFP30, PWAR5, ADTRP, KCTD7, CD79B, INO80D, SLC39A1, PGGT1B, ZNF230, POLL, DBF4B
